Organism: Homo sapiens
Source: Harmonizome dataset NIBR DRUG-seq U2OS MoA Box Gene Expression Profiles
Set type: drug perturbation
Association: gene-drug perturbation associations by differential expression of gene following drug perturbation
Measurement: gene expression by RNA-seq

Increased expression (1):
- TNNT1 (troponin T1, slow skeletal type)

Decreased expression (1):
ARCN1

Set: AD-45-DA82_10uM
Dose=10uM, Niemann-Pick C1-like protein 1 (NPC1L1) Inhibitors;Cholesterol Absorption Inhibitors (Novartis)
